# Mouse retina 3 months vs 16 months GDS2654 aging:62

Organism: Mus musculus
Source: Enrichr library Aging Perturbations from GEO
Set type: genes differentially expressed between older and younger samples
Resource: http://www.ncbi.nlm.nih.gov/geo/

Up-regulated or higher (261):
Serpini1, Impdh1, Hacd3, Apbb1, Ago2, Eif6, Copb1, Slc16a8, Cog6, Srebf1, Ier2, Ap2m1, Rpsa-ps10, Aqp4, Rap1gap, Rpl34, Rps11, Ash1l, Atp1b3, Rabac1, Uqcrh, Atp1b2, App, Ptms, Tmem223,
Slc3a2, Mark3, Gnas, Apoe, Bak1, Jagn1, Cisd1, P4ha1, Pgam1, Dkk3, Prkacb, Rpl37, Sar1a, Cst3, Nsf, Ppp2r1a, Kcnj9, Pde1b, Eef1a1, Gm15772, Acly, Pisd, Snrpb, Cbx4, Pfkp,
Sp1, Pptc7, Tlcd4, Prpf38a, Pfkl, Ppp2r2b, Ufd1, Mfge8, Anp32a, Gm10709, Tuba1c, Cacna2d3, Pgk1, Ckb, Tkt, Srsf2, Tmem50b, Slc25a4, H2-K2, Dynll1, Pabpc1, Csnk1g2, Ndufb10, Aldoa, Rpl10,
Cdk2ap2, Ttr, Pea15a, Ybx1, Pgrmc1, Ubap1, Clu, Cdk2ap1, Hspa5, Pitpnm1, Elob, Atp5pf, Sbds, Get3, H2-K1, Atp6v0c, Gabrg2, Kcnb1, Acadm, B3galt2, Selenot, Hspa1a, Wac, Nucleolin, Ahcyl1,
Ftl1-ps2, Amy1, Nop10, Ndufa7, Lrpprc, H2-Q7, Rmdn3, Aatk, Myl12b, Unc45a, Surf2, Jmjd6, Hsp90ab1, Srst, Nherf1, Flcn, Cd59a, Lypla2, Tuba1b, Uqcrq, Gapdh, Fndc1, Timp3, Tef, Cox7c,
Mapt, Hnrnpm, Polr2j, Gm10221, Aldoc, Nisch, Tubg1, Comt, Smc3, Rpl19, Prepl, H2ac6, Cops9, Rnf10, Gm9292, Gng3, Orc4, Uqcr10, Sf3a2, Tmsb4x, Pltp, A4galt, Sncb, Bsg, Rpl27a-ps4,
Tuba1a, Gabrr2, Vps37c, Gnb2, Sumo3, Neurod4, Gm11353, Npepps, Septin7, Lmo4, Pdc, Hdac5, Pnrc2, Nab2, Ubc, Mettl3, Pcp2, Crmp1, Ldha, Hdc, Wbp2, Rbp1, Atp5f1e, Dnajb1, Ypel3,
Prkar1b, BC031181, Bcat1, Gpi1, Guca1a, Snap25, Pex11a, Srrt, Top1, Hbb-b1, Gdi1, Pcdhga10, Pigk, Rpl28, Tspan5, Sec13, Arf1, Eif1b, Tle5, Tpi1, Tspyl1, Atf4, Hsd17b12, Atp5mk, Selenbp1,
2410018L13Rik, Rps28, Eno1b, Maf1, Eno2, Slc22a17, Cited2, Dctn1, Maged1, Clk1, Sec14l1, Wdr6, Nap1l4, H3c11, Gm4983, Zfp960, Rps18-ps6, H2-D1, H1f2, Oaz1-ps, Anapc5, Eef1a2, Rpl41, Ppp3r1, Pcsk1n,
Pnrc1, Enpp2, Dnm1, Ptgds, Igf1r, Sgk1, Gtf3c1, Cbx5, Tmem165, Dync1h1, Zfp36l2, Hsp90b1, Cpsf7, Ier3, Tsen34, Prkaca, Pacsin1, Pkm, Smpd1, Hsbp1, Jund, Prpsap1, Vegfa, Ilkap, Tcp11,
Rnps1, Actg1, Actb, Vps28, Irf2bp1, Cyth2, Arl6ip1, Rpa1, Kdelr1, Psmd7, Rps6

Down-regulated or lower (339):
Acin1 Abca4 Rps17 Pitx3 Usp33 Slc22a12 Atp6v0b Epc1 BC026585 Ccni Ivns1abp Psmd9 Gltp H3f3b Cox6c Set Rpl23a Pcdha12 Sec11c GM19558 Fgfr1op2 Cdh2 Nppa Atp5if1 Ube2m
Atp6v1g1 Jtb Pde6g Phxr5 Agpat3 Zfp598 Mbnl1 C1ql1 Col5a1 Ola1 Gpr50 Prpsap2 Grin2c Gcgr Timm44 Rpl3 Rundc3a Vtn Itgb7 Oga Comtd1 Slc25a44 Ap2a1 Ap1s1 Prrc2a
Matr3 Btbd17 Ankrd33b Ptprcap H3f3a Rps2 Emp3 Ighv14-2 Tnpo2 Itm2b Pde6a Macroh2a1 Ddah2 Aars1 Unc50 Lsm14a Rpl18 Gnb1 Spop Bloc1s1 Ociad1 Cox5b Rpl32 Ibsp Plscr1
Cadm1 Col1a2 Surf4 Sprr2e Glo1 Ppp1cc Mpp7 Tmt1a Atp5f1a Serpina6 Erdr1x Pgls Ppl Def8 Nsdhl Mrpl27 Hpca Tuba4a Ptma Cadps Clptm1 Mmp17 Siah1b Elac2 Tpm3
Adipor1 Tnpo1 Ddx5 Nptn Rpl5 Nedd4 Prnp Rbm39 Rhot1 Tax1bp1 Svil Atp5f1c Ptprs Pcbp2 Pax4 Lin7c Sec61a2 Sf1 Hnrnpa2b1 Gstp1 Sema4f Sox13 1110004F10Rik Dolpp1 Tln1
Crybb2 Entpd4 Sprr2k Ndrg1 Ctbp2 Uqcrc1 Nomo1 Rps3 Mt3 Arfgef1 Fkbp1a Uhmk1 Pax6 Selenof Tmem38b Vmp1 Nrl Zranb2 Sct Ddx17 Hmox1 Arl6ip5 Ywhaq Chd7 Uqcrc2
Eif5 Slc25a11 Rmnd5a Hpcal1 Mff Zfp94 Rpl37a Foxl1 Ndrg4 Slc4a7 Unc93b1 Gdi2 Hmgn2-ps1 Klc1 Nrbp1 BC017643 Pex14 Rtn4 Chuk Colq Unc119 Ghitm Fth1 Map1lc3b Neurod1
Rps24 Dhx36 Gba1 Ubb Kdelr2 Ywhae Znhit1 Stim1 Rnasek Rev3l Zfp871 Pdhb Marchf7 Lamp1 Prom1 Sec14l2 Dld Rtn1 Adcy6 Ppp3ca Slc30a3 Cpe Ndufb11 Morf4l1 Tia1
Syt1 Ikzf4 Ltbp3 Stmn4 Pcp4 Atp6v1c1 Rnf26 Psip1 Snx6 Dnaja1 Psd Glul Chaf1b Aamp Rad51ap1 Hgs Rbm3 Naca Plk3 Xpnpep1 Elovl2 Psmd3 Epb41l2 Smarcb1 Golga7
Rps10 Reep6 Rab18 Snap91 Galr3 Gnb5 Ldb1 Kif3b Cish Pak4 Rpl22l1 Arl6 Tspan7 Sptbn1 Itpk1 Gm7426 Cdt1 Igf2bp2 Nudcd3 Sprr1b Myadm Pcbp4 Ndufa8 Ncam1 Ewsr1
Vopp1 Nudt3 Gad1 Luc7l Anp32e Cacnb2 Arxes2 Pla2g7 Sap30l Htra1 Tspyl4 Foxred1 Map4k4 Drd4 Tmx1 Cdc16 Ndfip1 Epb41 Arl3 Cryaa Tff1 Raly Chchd3 Ap2a2 Cd164
Atp6ap2 Hprt1 Slpi Acrbp Maged2 Ctnnb1 Psenen Loricrin 2510022D24Rik Zc3h3 Mapk8ip1 Rab2a Wdr1 Pam16 Tpd52 Rbck1 Ppp1cb Proc Snx3 Sag Samd10 Laptm4b Htra2 Gtpbp1 Ubqln2
St6galnac2 Tpt1 Dync1i1 Dnaaf10 Pkp2 Clp1 Sox15 Opn1mw LOC674800 Fkbp4 Gpm6b Banf1 Ssbp2 Serinc1 AU040320 Gm11847 Ddb1 Mef2d Prdx5 Cox6a1 Psme3ip1 Mrm3 Slc27a1 Mat2a Etnk1
Ybx3 Zc3h11a Pdcl3 Ndufa6 Tmem59 Higd2a Tspan13 Lgalsl Dpcd Eif4a2 Aplp2 Basp1 Snx10 Rpl7

Study: GDS2654
